# YRDC

Organism: Homo sapiens
Source: Enrichr library LINCS L1000 CRISPR KO Consensus Sigs
Set type: genes differentially expressed after knockdown, knockout, mutation or overexpression of the named gene
Resource: https://maayanlab.cloud/sigcom-lincs/#/Download

Up-regulated or higher (234):
MSLN, FCHSD2, FCER1A, IFITM2, TMED3, CD74, ATF4, OXTR, PCK2, LACTB2, CAMK2N1, RNF41, JCHAIN, TMED2, WBP2, PKM, FPGS, BTBD2, XPOT, HMGA1, CEMIP, TWF1, MMP9, CHAC1, VEGFA,
SEZ6L2, PYCR1, CRYM, EIF4EBP1, MTHFD2, AGPAT5, S100A11, PRKAR2B, ADIPOQ, PIEZO1, MUC16, AP2S1, FOLR1, EHD2, GPX1, CNIH1, IFRD1, UNC119B, AGT, CX3CL1, LTBP3, BATF3, HYOU1, TPD52L2, GDF15,
P4HTM, RNF130, PROM1, TSC22D3, ALDH2, SIRT3, TMSB15A, C3, SELENOW, ASS1, TNNT1, CFB, TMEM158, LCN2, GRB10, RAB13, STC2, PDE2A, LARP6, SYNGR3, ARHGEF2, RPS5, GSAP, ATP6V0E2, SLC7A11,
VGLL4, TNS1, CGRRF1, PLIN1, TMEM231, PDZK1IP1, RSL1D1, XBP1, MT1G, LGALS3, SRPX, NMU, CCNB2, MT1M, SUB1, CCL20, SMAGP, GALNT1, HAX1, GSTP1, ACOX2, POMZP3, ELP5, ABHD10, TGFB1I1,
KRAS, CBS, DDIT3, SSR4, SLC1A4, CORO1A, ZDHHC4, LONP1, CHI3L1, IL7R, PSAT1, STEAP1, MRPS35, BCL2L1, TYROBP, BET1, GRINA, SDC1, CAPG, IMP4, ESR1, BANF1, DDX18, IPO13, TNFRSF11B,
LYL1, BLVRB, INHBE, RPL36, PLXND1, TM9SF3, MT1E, MT1X, PKIG, SLC7A1, R3HDM4, OBSL1, TGFB1, NT5DC2, CST3, RBM38, ETS1, SLC1A5, PCP4, NRGN, NPY, CRABP2, CEBPG, TRIB3, RGS10,
EEF1A2, NXN, ASNS, CAPN1, SCAND1, PYROXD1, CCDC59, SHMT2, PHGDH, PPP1R15A, SHOX2, FAM216A, EXOSC4, KRT15, RPS4Y1, GLUD1, SLC5A6, PENK, DDX42, LRIG1, HSPA13, KLK5, RPS6KA2, ELF3, MMP7,
NOTCH1, MLF2, TST, TMEM267, BIK, SMARCD3, COL6A2, IL1R2, MGAT2, SORBS3, DDIT4, PPP1R3C, CSTA, SMURF2, ARG2, CLEC11A, POLR2I, PCCB, SNCA, SH2B3, KANK1, MXRA7, TBC1D16, DUSP6, TUBB6,
GOT1, SOCS2, RTN2, NT5E, RNF167, LY6E, FAM86B1, SH3YL1, PFKM, TIMM22, POLR2L, PSPH, MT1F, LYZ, STK39, A2M, KRT18, PRSS8, HAUS4, FXYD5, PYCARD, BEX3, GYPC, GRWD1, MT1HL1,
RUNX1, FLNA, ROCK2, CYBA, NUPR1, BCAM, IGFBP2, TP53, WFDC2

Down-regulated or lower (244):
ARG1, PNN, COL4A3, IGF1R, CTTN, HAL, KRT6A, NLRP2, AKR1C3, TPD52, TUBB2A, MAP7, ID3, PALLD, TSPAN8, LPXN, NFATC3, NCF2, MAF, TGFB2, ABCA8, PTGIS, ANKS1A, B4GALT6, LMBRD1,
NPIPB3, NFKBIA, RCAN2, FCGR3B, CGA, THBD, HMOX1, CARS2, TREM1, SERPINI1, SLC39A8, SERINC5, ACTA2, DEFA4, BIRC3, RSRP1, CPA3, KLF5, PLCB4, BMP2, PNISR, ZNF589, CTSA, HSPA6, KRT17,
MARCKS, TRAM1, PAICS, AFF1, NUDT9, BPI, BPHL, PLPP3, DSC1, CLC, ENPP4, PLCE1, COL4A5, ZWILCH, EIF5, PPA1, FOXN3, APOL1, TFRC, CXCL8, AIM2, RBBP4, SERPINB5, SRSF1, COL4A6,
BTBD3, CAV2, RAB11FIP1, GPM6B, FUBP1, TDO2, FABP5, HPGD, SPP1, ADCY2, CEACAM6, ZDHHC6, TAP1, GLIPR1, SRSF10, KLF4, CASP7, GAPDH, WSB1, ENOPH1, HNRNPDL, ETS2, PHIP, AKR1B10, ESRP1,
CAPRIN1, HSPA2, RRAGD, THEMIS2, S100P, PBX3, HMBOX1, GJA1, NLGN4X, IDE, PRDX2, GBP1, ABHD17B, GATM, S100A12, S100A2, DAPK1, SDC2, SSX1, ANK2, SNX7, LGR4, JAG1, NPR3, MPO,
FNDC3B, SELENOP, CDC42, AQP9, PLN, SEMA6A, VDAC1, SERPINB4, SCD5, IMPA2, KRT1, GALNT7, UPK1B, CSF2RB, OPN3, IVNS1ABP, THBS1, BACE2, UTRN, S100A7, TUBB2B, MITF, KCNJ15, RPS6KA5, NEBL,
GBP2, HOPX, LMCD1, AKR1C1, MMP12, BTG2, CBX1, PAPSS1, BAMBI, GCH1, ZNF586, GNA13, AZIN1, RDX, GUCY1A1, YTHDF1, RHOBTB3, SLC26A2, GM2A, MLLT10, HSPB8, TWIST1, CDH11, GPR37, HTATIP2,
PIR, CADM1, RRAGC, MAGEA11, SFRP4, ANXA6, SLC27A2, MID1, FLRT3, MAFB, GATA6, NPC1, CRELD2, ACKR3, ATF3, ANXA3, CCNL1, SPRR1B, PSMD11, SCGB1D2, HACD3, PLPP1, KIF3A, TOX3, ZBTB20,
GAREM1, ADAM10, ALDH3A2, MAGEA3, MCOLN1, ERAP2, NBN, CLEC2B, RCHY1, SCAMP1, ID4, TNS3, PLIN2, ADA2, KLF6, PDK3, ITGA6, CNTNAP2, NDNF, GGH, CTSV, SFN, HSP90AA1, EGLN3, DNMT3A,
CYP26B1, TYRP1, AKR1C2, SCGB2A2, F2RL1, SERPINB3, CDKN1A, STON1, MYH11, MAGEA12, STX3, IL6, TENT5A, CALD1, ENO1, MXI1, SRSF4, MAGEA6, BAG2
